Organism: Homo sapiens
Source: Harmonizome dataset LINCS L1000 CMAP Signatures of Differentially Expressed Genes for Small Molecules
Set type: small molecule perturbation
Association: gene-small molecule associations by differential expression of gene following small molecule perturbation
Measurement: gene expression by L1000 assay

Increased expression (49):
CCNG2 SAT1 RIOK3 CYRIA SLC17A7 CCK TM4SF1 IER3 EPAS1 NPTXR KIF14 ID1 PEG3 HSD17B11 FGFR1 GBP2 KLHL21 HMOX1 HBP1 1060P11.3 ID2 TCF7L2 APOD S100A7 COMP
CTTN CDKN1A SOX4 SOD2 ITM2A CYP26B1 CD58 PDE8A CPE PLSCR1 RPS6KA2 H2AC6 ID3 HES1 STX1A AGL ATF3 PLXNB2 RHOB SMAD3 CFD NR4A2 CCN5 WASF3

Decreased expression (50):
ACLY, ADAMTS1, ALDH1A1, ALDOB, ANK3, APOLD1, ATF5, BEX1, CCL2, CCND1, CDC25A, CRIP1, CXCL5, DDIT4, EMX2, ENPP2, FABP6, FBN2, G6PD, GLIPR1, GSTA1, HEY1, HMGCS1, HMGN3, HSPA1A,
IL1R2, INSIG1, JMJD6, LDHB, MAGEA1, MAGEA12, MAT2A, MSMO1, NME4, NT5DC2, PHKA1, PRAME, RCAN1, ROBO1, RRS1, SERPINA1, SLC27A2, SLC47A1, SPP1, ST6GALNAC2, STC1, STUB1, TGFA, TMEM158, UGT2B28

Gene list: BRD-K42918627_GSK-2126458_HS578T_3_h_3.33_um
